Set: cresol
Species: Homo sapiens
Database: Harmonizome dataset LINCS L1000 CMAP Chemical Perturbation Consensus Signatures
Set type: small molecule perturbation
Association: gene-small molecule associations by differential expression of gene following small molecule perturbation
Measurement: gene expression by L1000 assay

Increased expression (12):
SNAP25, VSNL1, RGS7, EAPP, PFKL, MAMLD1, MAL, PRKAG2, HMG20B, PRRG4, PIK3C2B, ZNF274

Decreased expression (9):
CASP2, ABHD6, NPAS2, MYH1, TPD52, DCAF1, E2F2, CASP8, MAPKAPK5
